# SKIL

Organism: Homo sapiens
Source: CM4AI KOLF21J CRISPRi Gene Perturbation Atlas, Harmonizome

Up-regulated genes (265):
TBX10 TEX48 TPRN DNAJC28 NLRP14 EFCAB3 MYOM3 AP1S2 SLC6A12 IL5 HTRA3 STX11 HNF4A OLIG1 ZNF404 LRRC63 APOA1 MINDY3 C11orf87 STAU2 ZNF575 SLC38A8 OR11G2 ITPKA PCDHAC2
FAM240C ZNF98 JCHAIN OR5V1 CCSAP IP6K3 ABCA6 GLB1 PPY UBE3C CTNNA3 OR56A4 ILRUN SLC27A4 RINL ZPLD1 PCDHB11 PRKCZ CCL25 ZFPM2 P2RX6 NRAP HLA-DRB5 SCPPPQ1 ZNF660-ZNF197
SH2B3 NRGN ZNF436 MB COQ10B CROCC2 GBA2 DNAJB13 TRIM59 TFEC BARX1 ARHGEF38 DLK2 IL1RN SRM C1orf167 PNPLA1 GPRC6A SYCE1L DDC ADRB1 LBH LEPROTL1 MBOAT4 ATP6V0D2
FER1L6 CABCOCO1 OLIG3 ICAM2 C1QTNF12 HRH4 AGBL2 ASCL5 MUSK ELOB ADH1B LHX2 CSDC2 GJB3 MYBPHL IL2RA DMRT2 CETP SLC25A34 MUC20 PRKG2 CAPN9 GNRH2 DHRS7 CGB7
BIRC3 POLDIP2 CH25H NRIP2 THEMIS CYP3A7 FKBP1C PLEK CXCL13 OR52N4 CFC1 NPAS4 KL SIDT1 OR10A6 CD79A LST1 HSD17B6 PCDHGB5 BHMT2 LVRN CFAP276 SLC6A1 MYO1G PLA2G15
TMEM52B CACNG3 TUBA4B C1orf226 MOS PSAPL1 OCM CLEC1A FAM9B FAM90A1 CEBPG CIMAP1B ZC4H2 SPINT4 UCP2 ATP10B BATF ANKS4B XK ZGLP1 MAPK11 GRAP2 TGM4 LRRC15 HAS1
VDAC3 CTDP1 SNRNP35 WFDC1 KIAA0319L CPA2 GNLY GTF2H1 LRFN1 TAS2R46 CHRNA6 FAM177A1 HOATZ SLC22A16 THRAP3 SV2C TMEM63A ANGPTL6 EDEM3 RGS4 LOC122526780 CHRFAM7A PSME1 PSKH2 CRYGC
NWD2 HES2 SOAT2 SPCS3 ORAI2 EIF2S3B COL22A1 RANBP3L ENTHD1 GYPC CDH17 FAM186A HECTD3 C1QTNF9 ACTRT1 CD4 ANKRD2 DCST1 CHCT1 CFAP126 ASPA NR4A2 DSC1 MEIS1 GBP4
AGTR1 AGBL4 TMEM175 PURG SPCS1 CD19 NRG2 H3C7 PAX7 ANGPTL3 DUSP15 MGAT4A SLC7A10 CLPTM1L ADH1A IL19 TIGD2 ASIP KNDC1 PAX2 FRMD7 WDR93 ZNF503 TLR8 LOC124900192
SIAH2 HAPSTR1 FAM181B P2RX1 OR1D2 TDRD10 CCDC93 RNF180 RTBDN SMIM23 KLK15 RBBP8NL OPN1SW B3GNT6 PPP1R36 CELA2A CHRDL2 CIAO1 DRC1 ADRA2A TMEM229A SPEM1 TMPRSS13 H3C13 CAMK2B
EDDM13 SYTL4 TACR2 PCDHGB2 GRN OR52E5 SEC14L3 PLA2G4D ZNF516 GRAPL CRYBB3 EPCIP DHH SERPINB8 OR1C1
